Organism: Homo sapiens
Source: Enrichr library LINCS L1000 Chem Pert
Set type: genes differentially expressed after treatment with a drug or compound
Resource: https://clue.io/

Up-regulated or higher (117):
ACTL7A, ADAMTS8, ADRA1A, ALOX5AP, ANAPC5, ANKRA2, AOX1, AP3S2, APMAP, ARHGEF12, ASPN, ATF1, ATP1B1, BRD3OS, CD163, CDC14B, CEP76, COPS7B, COPS8, CPD, CTNNAL1, CTTN, CXCR5, CYP2E1, DLEC1,
DNMT1, DNTTIP2, ENPP1, ETS1, GAPDH, GAR1, HUNK, HUS1, ID4, IDUA, IGHMBP2, IL13RA1, IL16, IL27RA, INO80B, IPO9, IQSEC3, ITGA2B, ITGA7, ITM2B, ITPR1, ITSN1, KAT8, KATNA1, KAZN,
KCNK5, KCNQ1, KCNQ2, KDM4A, KIF22, KRT4, KRT6A, L1CAM, LDLRAP1, LHX1, LOX, LRP3, LSM14A, MAB21L1, MARS1, MEAK7, MLEC, MPP3, MPZL1, MTHFD2, NEMP1, NEU2, NPDC1, NPEPL1, NPRL3,
NR2E3, NR4A2, NRG1, NRP2, NRXN2, NTRK2, NUDT21, OGT, OSBPL7, PATJ, PCNA, PGAM1, PHKA1, PIP4K2A, PLEKHH3, PRNP, PRPF18, PRPF4, PRX, PTMA, REEP4, RPA1, RPAIN, RRAGA, RREB1,
SOS2, TAF4, TAPBPL, TBC1D1, TCF3, TCP10L, TGFBR2, TJAP1, TM4SF1, TOX4, TRAM2, TRAPPC6A, TXNRD1, WASHC3, WSB1, YIPF1, ZNF362

Down-regulated or lower (49):
FN1, HADHB, DOK4, DHRS7B, DNAJB5, ATG3, HSD17B12, PVRIG, EHD1, HCN2, GNL3L, ART3, CPS1-IT1, ADCY2, CNTNAP1, EPB41L2, CDKN2A, RIGI, EIF1AX, BCL7A, ZNF287, CHI3L1, HEBP2, CYP4F11, ASAP3,
ACYP2, ARHGAP25, CASP2, CACNB1, DEPDC5, CEP85, ILK, GPATCH8, PUM2, DHRS2, GABRA4, HCG4, COL19A1, DDX6, CA5BP1, HDGFL3, CD6, CHN2, CPS1, PRKAR1A, ADCY3, PRKAR1B, CCNF, NXT1

Gene list: CPC002 HA1E 24H-su 4312-10.0
